butirosin-666
Homo sapiens, Harmonizome dataset CMAP Signatures of Differentially Expressed Genes for Small Molecules

Set type: small molecule perturbation
Association: gene-small molecule associations by differential expression of gene following small molecule perturbation
Measurement: gene expression by microarray

Increased expression (100):
MTARC1, MACROH2A2, USP19, PFAS, TMEM97, ZNF329, SKIC8, GM2A, BSCL2, BIN1, MED1, AVPR1B, TTC38, GREB1L, HRH1, SESN1, AGPAT2, MTNAP1, ZSCAN32, NUDT4, PRR14, HSD17B11, GRK6, EDC4, CFAP70,
MYL12B, HERPUD1, PUS7L, CD82, NFATC2IP, KCNN1, KXD1, SRC, HSPBAP1, CDC25A, DECR2, DNAJB12, SETDB1, DHX38, WNK1, HIBCH, PLSCR3, INO80B, RNASE1, NOL3, CDYL, THADA, TOP6BL, NSUN5P2, ATF6,
GBA1LP, PSMD5, LZTS3, PLIN2, BLMH, FUBP1, PSMD11, TSR1, CFD, NFKBIL1, DHX8, TCF3, MYLIP, MVK, BMP7, NUP210, IFIT5, LZTS1, EIF4G3, HUWE1, SPN, ZNF783, DRP2, FCGRT, PI4K2A,
SREBF1, C1orf116, BIK, SPRR1A, CA1, METTL3, TMEM184B, FAAP100, CXCR4, MYO10, ADH6, RNF141, ITGA2B, RGS3, TXNRD2, KLF15, SPTB, DYRK2, CYTH1, WDR18, SLC35A3, TSKU, PLEKHF1, HTR4, LRRN2

Decreased expression (100):
- HIVEP3 (HIVEP zinc finger 3)
- UGDH (UDP-glucose 6-dehydrogenase)
- CLCN5 (Cl-/H+ antiporter 5)
- TXLNG (taxilin gamma)
- PDPR (pyruvate dehydrogenase phosphatase regulatory subunit)
- BIRC7 (baculoviral IAP repeat containing 7)
- FGD6 (FYVE, RhoGEF and PH domain containing 6)
- MED23 (mediator complex subunit 23)
- KLHL25 (kelch like family member 25)
- ARHGEF28 (Rho guanine nucleotide exchange factor 28)
- MMP17 (matrix metallopeptidase 17)
- GJB1 (gap junction protein beta 1)
- HHIPL2 (HHIP like 2)
- DRC3 (dynein regulatory complex subunit 3)
- ASB6 (ankyrin repeat and SOCS box containing 6)
- TTC23 (tetratricopeptide repeat domain 23)
- GDF9 (growth differentiation factor 9)
- CCNP (cyclin P)
- MFGE8 (milk fat globule EGF and factor V/VIII domain containing)
- EFNA3 (ephrin A3)
- BATF3 (basic leucine zipper ATF-like transcription factor 3)
- SELP (selectin P)
- PC (pyruvate carboxylase)
- LRRC8E (leucine rich repeat containing 8 VRAC subunit E)
- SPON2 (spondin 2)
- ADAMTSL4 (ADAMTS like 4)
- DGCR11 (DiGeorge syndrome critical region gene 11)
- ZNF432 (zinc finger protein 432)
- ATXN2 (ataxin 2)
- INHBC (inhibin subunit beta C)
- NAA50 (N-alpha-acetyltransferase 50, NatE catalytic subunit)
- AP4M1 (adaptor related protein complex 4 subunit mu 1)
- LUZP4 (leucine zipper protein 4)
- CIC (capicua transcriptional repressor)
- CTAGE9 (CTAGE family member 9)
- POM121L2 (POM121 transmembrane nucleoporin like 2)
- PRMT3 (protein arginine methyltransferase 3)
- SLC35F6 (solute carrier family 35 member F6)
- BBOF1 (basal body orientation factor 1)
- ELP6 (elongator acetyltransferase complex subunit 6)
- SASH3 (SAM and SH3 domain containing 3)
- ITGA5 (integrin subunit alpha 5)
- CTNNAL1 (catenin alpha like 1)
- MYLK (myosin light chain kinase)
- KLK8 (kallikrein related peptidase 8)
- EDAR (ectodysplasin A receptor)
- ARHGAP45 (Rho GTPase activating protein 45)
- KLHL3 (kelch like family member 3)
- MINDY3 (MINDY lysine 48 deubiquitinase 3)
- CDK3 (cyclin dependent kinase 3)
- FTCD (formimidoyltransferase cyclodeaminase)
- ADAMTS13 (ADAM metallopeptidase with thrombospondin type 1 motif 13)
- PMEL (premelanosome protein)
- PGC (progastricsin)
- PTPRE (protein tyrosine phosphatase receptor type E)
- DAAM2 (dishevelled associated activator of morphogenesis 2)
- EPCAM (epithelial cell adhesion molecule)
- DMBT1 (deleted in malignant brain tumors 1)
- CA7 (carbonic anhydrase 7)
- ADAP2 (ArfGAP with dual PH domains 2)
- SMYD5 (SMYD family member 5)
- TRAPPC2 (trafficking protein particle complex subunit 2)
- ANXA2P3 (annexin A2 pseudogene 3)
- NIP7 (nucleolar pre-rRNA processing protein NIP7)
- CTSE (cathepsin E)
- TMPRSS6 (transmembrane serine protease 6)
- MAPKBP1 (mitogen-activated protein kinase binding protein 1)
- CIDEB (cell death inducing DFFA like effector b)
- POLM (DNA polymerase mu)
- VPS39 (VPS39 subunit of HOPS complex)
- FUZ (fuzzy planar cell polarity protein)
- KRT6A (keratin 6A)
- UTP14C (UTP14C small subunit processome component)
- ANKRA2 (ankyrin repeat family A member 2)
- TGFBR1 (transforming growth factor beta receptor 1)
- STAG3L1 (STAG3 cohesin complex component like 1 (pseudogene))
- LY86 (lymphocyte antigen 86)
- HAND1 (heart and neural crest derivatives expressed 1)
- SHROOM2 (shroom family member 2)
- CBX4 (chromobox 4)
- AGPAT5 (1-acylglycerol-3-phosphate O-acyltransferase 5)
- ABCC4 (ATP binding cassette subfamily C member 4 (PEL blood group))
- VWA1 (von Willebrand factor A domain containing 1)
- CEP72 (centrosomal protein 72)
- JUNB (JunB proto-oncogene, AP-1 transcription factor subunit)
- PMM2 (phosphomannomutase 2)
- MBD5 (methyl-CpG binding domain protein 5)
- LRRC15 (leucine rich repeat containing 15)
- PER3 (period circadian regulator 3)
- ZSCAN26 (zinc finger and SCAN domain containing 26)
- GTF2F2 (general transcription factor IIF subunit 2)
- TULP4 (TUB like protein 4)
- AAAS (aladin WD repeat nucleoporin)
- TFAP4 (transcription factor AP-4)
- GPR27 (G protein-coupled receptor 27)
- YJU2B (YJU2 splicing factor homolog B)
- ARHGEF15 (Rho guanine nucleotide exchange factor 15)
- KLF7 (KLF transcription factor 7)
- CDK18 (cyclin dependent kinase 18)
- SLC6A13 (solute carrier family 6 member 13)
